# sulconazole-3035

Organism: Homo sapiens
Source: Harmonizome dataset CMAP Signatures of Differentially Expressed Genes for Small Molecules
Set type: small molecule perturbation
Association: gene-small molecule associations by differential expression of gene following small molecule perturbation
Measurement: gene expression by microarray

Increased expression (97):
- AAK1 (AP2 associated kinase 1)
- ABCC8 (ATP binding cassette subfamily C member 8)
- ABLIM1 (actin binding LIM protein 1)
- ADAM22 (ADAM metallopeptidase domain 22)
- AKR1C2 (aldo-keto reductase family 1 member C2)
- ARAP1 (ArfGAP with RhoGAP domain, ankyrin repeat and PH domain 1)
- ARMC9 (armadillo repeat containing 9)
- BMERB1 (bMERB domain containing 1)
- C19orf73 (chromosome 19 open reading frame 73)
- CAV2 (caveolin 2)
- CCDC181 (coiled-coil domain containing 181)
- CCL24 (C-C motif chemokine ligand 24)
- CCZ1 (CCZ1 vacuolar protein trafficking and biogenesis associated)
- CDHR5 (cadherin related family member 5)
- CNTNAP2 (contactin associated protein 2)
- COL10A1 (collagen type X alpha 1 chain)
- COL18A1 (collagen type XVIII alpha 1 chain)
- CTNS (cystinosin, lysosomal cystine transporter)
- CTSF (cathepsin F)
- CYP1A1 (cytochrome P450 family 1 subfamily A member 1)
- DNAAF1 (dynein axonemal assembly factor 1)
- DRC3 (dynein regulatory complex subunit 3)
- DUSP4 (dual specificity phosphatase 4)
- EDDM3B (epididymal protein 3B)
- EFEMP2 (EGF-like fibulin extracellular matrix protein 2)
- EMC3 (ER membrane protein complex subunit 3)
- EMCN (endomucin)
- ESR1 (estrogen receptor 1)
- FBXW10B (F-box and WD repeat domain containing 10B)
- FNDC11 (fibronectin type III domain containing 11)
- FST (follistatin)
- GABRG2 (gamma-aminobutyric acid type A receptor subunit gamma2)
- GTPBP1 (GTP binding protein 1)
- HABP4 (hyaluronan binding protein 4)
- HAND2-AS1 (HAND2 antisense RNA 1)
- HAP1 (huntingtin associated protein 1)
- HOXC6 (homeobox C6)
- HTR2A (5-hydroxytryptamine receptor 2A)
- HTR4 (5-hydroxytryptamine receptor 4)
- IFT38 (intraflagellar transport 38)
- IGFBP5 (insulin like growth factor binding protein 5)
- IGHD (immunoglobulin heavy constant delta)
- IRF4 (interferon regulatory factor 4)
- ITPR3 (inositol 1,4,5-trisphosphate receptor type 3)
- KCNN3 (potassium calcium-activated channel subfamily N member 3)
- KIF26B (kinesin family member 26B)
- L1CAM (L1 cell adhesion molecule)
- LAMB3 (laminin subunit beta 3)
- LLGL1 (LLGL scribble cell polarity complex component 1)
- MAN1A2 (mannosidase alpha class 1A member 2)
- MVD (mevalonate diphosphate decarboxylase)
- MYOD1 (myogenic differentiation 1)
- N4BP3 (NEDD4 binding protein 3)
- NR2F2 (nuclear receptor subfamily 2 group F member 2)
- NRL (neural retina leucine zipper)
- NRP1 (neuropilin 1)
- PCDH11Y (protocadherin 11 Y-linked)
- PCP4 (Purkinje cell protein 4)
- PDE4DIP (phosphodiesterase 4D interacting protein)
- PEG3 (paternally expressed 3)
- PLCG1 (phospholipase C gamma 1)
- PLEKHS1 (pleckstrin homology domain containing S1)
- PMCHL1 (pro-melanin concentrating hormone like 1 (pseudogene))
- PPIAL4A (peptidylprolyl isomerase A like 4A)
- PPIL2 (peptidylprolyl isomerase like 2)
- RAB25 (RAB25, member RAS oncogene family)
- RAG2 (recombination activating 2)
- RALGPS1 (Ral GEF with PH domain and SH3 binding motif 1)
- RASGRP2 (RAS guanyl releasing protein 2)
- RBPMS (RNA binding protein, mRNA processing factor)
- RDH16 (retinol dehydrogenase 16)
- RGS6 (regulator of G protein signaling 6)
- RIMS3 (regulating synaptic membrane exocytosis 3)
- RNF122 (ring finger protein 122)
- RPS11 (ribosomal protein S11)
- RTL8A (retrotransposon Gag like 8A)
- SEMA4G (semaphorin 4G)
- SERHL2 (serine hydrolase like 2)
- SH3GL3 (SH3 domain containing GRB2 like 3, endophilin A3)
- SIGLEC9 (sialic acid binding Ig like lectin 9)
- SIM2 (SIM bHLH transcription factor 2)
- SLC7A8 (solute carrier family 7 member 8)
- SMTN (smoothelin)
- SPOCK2 (SPARC (osteonectin), cwcv and kazal like domains proteoglycan 2)
- SSTR4 (somatostatin receptor 4)
- SUSD5 (sushi domain containing 5)
- TAS2R1 (taste 2 receptor member 1)
- TBX5 (T-box transcription factor 5)
- TECPR2 (tectonin beta-propeller repeat containing 2)
- THRB (thyroid hormone receptor beta)
- TMEM242 (transmembrane protein 242)
- TNN (tenascin N)
- TNP2 (transition protein 2)
- UBASH3A (ubiquitin associated and SH3 domain containing A)
- ZER1 (zyg-11 related cell cycle regulator)
- ZFHX3 (zinc finger homeobox 3)
- ZNF177 (zinc finger protein 177)

Decreased expression (99):
- ETV4 (ETS variant transcription factor 4)
- RAB33B (RAB33B, member RAS oncogene family)
- LRRC20 (leucine rich repeat containing 20)
- ELOA2 (elongin A2)
- FBXW7 (F-box and WD repeat domain containing 7)
- ARAP3 (ArfGAP with RhoGAP domain, ankyrin repeat and PH domain 3)
- PAQR3 (progestin and adipoQ receptor family member 3)
- IL18 (interleukin 18)
- RCAN3 (regulator of calcineurin 3)
- NTSR1 (neurotensin receptor 1)
- UCN (urocortin)
- MAFF (MAF bZIP transcription factor F)
- ZNF141 (zinc finger protein 141)
- DENND5B (DENN domain containing 5B)
- ATF3 (activating transcription factor 3)
- PLAT (plasminogen activator, tissue type)
- INPP4B (inositol polyphosphate-4-phosphatase type II B)
- LINC00597 (long independently transcribed non-coding RNA 597)
- RGS2 (regulator of G protein signaling 2)
- MYL5 (myosin light chain 5)
- AEN (apoptosis enhancing nuclease)
- PPARG (peroxisome proliferator activated receptor gamma)
- SEC31B (SEC31 homolog B, COPII component)
- APH1B (aph-1B gamma-secretase subunit)
- SLC9A1 (solute carrier family 9 member A1)
- PTGS2 (prostaglandin-endoperoxide synthase 2)
- ERN2 (endoplasmic reticulum to nucleus signaling 2)
- RGL1 (ral guanine nucleotide dissociation stimulator like 1)
- KANSL1L (KAT8 regulatory NSL complex subunit 1 like)
- BATF3 (basic leucine zipper ATF-like transcription factor 3)
- CHRNA5 (cholinergic receptor nicotinic alpha 5 subunit)
- ZNF350 (zinc finger protein 350)
- CCL4 (C-C motif chemokine ligand 4)
- KLF10 (KLF transcription factor 10)
- TERT (telomerase reverse transcriptase)
- C5AR1 (complement C5a receptor 1)
- DDIT4 (DNA damage inducible transcript 4)
- ASPSCR1 (ASPSCR1 tether for SLC2A4, UBX domain containing)
- TMEM45A (transmembrane protein 45A)
- EDC3 (enhancer of mRNA decapping 3)
- PITPNM1 (phosphatidylinositol transfer protein membrane associated 1)
- FLJ21369
- SLC2A5 (solute carrier family 2 member 5)
- EGLN1 (egl-9 family hypoxia inducible factor 1)
- BCORL1 (BCL6 corepressor like 1)
- SLC25A23 (solute carrier family 25 member 23)
- SLC38A12 (solute carrier family 38 member 12)
- HERC3 (HECT and RLD domain containing E3 ubiquitin protein ligase 3)
- HOXC8 (homeobox C8)
- MAP3K8 (mitogen-activated protein kinase kinase kinase 8)
- TEC (tec protein tyrosine kinase)
- GBP2 (guanylate binding protein 2)
- PIK3C2B (phosphatidylinositol-4-phosphate 3-kinase catalytic subunit type 2 beta)
- POLM (DNA polymerase mu)
- ZNF32 (zinc finger protein 32)
- CDKN1A (cyclin dependent kinase inhibitor 1A)
- SMG1 (SMG1 nonsense mediated mRNA decay associated PI3K related kinase)
- TRIM36 (tripartite motif containing 36)
- PLA2G15 (phospholipase A2 group XV)
- DAAM1 (dishevelled associated activator of morphogenesis 1)
- PAFAH1B2 (platelet activating factor acetylhydrolase 1b catalytic subunit 2)
- ZNF215 (zinc finger protein 215)
- ZNF480 (zinc finger protein 480)
- SIK1 (salt inducible kinase 1)
- RGS13 (regulator of G protein signaling 13)
- SLFN12 (schlafen family member 12)
- ST8SIA4 (ST8 alpha-N-acetyl-neuraminide alpha-2,8-sialyltransferase 4)
- TRMU (tRNA mitochondrial 2-thiouridylase)
- N4BP2L2-IT2 (N4BPL2 intronic transcript 2)
- PRSS53 (serine protease 53)
- ADM (adrenomedullin)
- H2AC14 (H2A clustered histone 14)
- H2AC11 (H2A clustered histone 11)
- P2RY6 (pyrimidinergic receptor P2Y6)
- STBD1 (starch binding domain 1)
- CD69 (CD69 molecule)
- CIAO3 (cytosolic iron-sulfur assembly component 3)
- NUP58 (nucleoporin 58)
- CHAC1 (ChaC glutathione specific gamma-glutamylcyclotransferase 1)
- ARB2A (ARB2 cotranscriptional regulator A)
- PMFBP1 (polyamine modulated factor 1 binding protein 1)
- TAB1 (TGF-beta activated kinase 1 (MAP3K7) binding protein 1)
- QTRT1 (queuine tRNA-ribosyltransferase catalytic subunit 1)
- SLC2A9 (solute carrier family 2 member 9)
- GABRA2 (gamma-aminobutyric acid type A receptor subunit alpha2)
- NAA50 (N-alpha-acetyltransferase 50, NatE catalytic subunit)
- INHBE (inhibin subunit beta E)
- SCAI (suppressor of cancer cell invasion)
- RBM42 (RNA binding motif protein 42)
- MINDY3 (MINDY lysine 48 deubiquitinase 3)
- DHRS3 (dehydrogenase/reductase 3)
- DUSP8 (dual specificity phosphatase 8)
- MPZ (myelin protein zero)
- TFAP4 (transcription factor AP-4)
- NINJ2 (ninjurin 2)
- AP5S1 (adaptor related protein complex 5 subunit sigma 1)
- NACA2 (nascent polypeptide associated complex subunit alpha 2)
- SERTAD3 (SERTA domain containing 3)
- HCAR3 (hydroxycarboxylic acid receptor 3)
